CPC006 HT29 6H-pimozide-10.0
Homo sapiens, Enrichr library LINCS L1000 Chem Pert

Set type: genes differentially expressed after treatment with a drug or compound
Resource: https://clue.io/

Up-regulated or higher (13):
- CA12 (carbonic anhydrase 12)
- OPLAH (5-oxoprolinase, ATP-hydrolysing)
- CD6 (CD6 molecule)
- TMEM230 (transmembrane protein 230)
- GYG2 (glycogenin 2)
- ARHGAP28 (Rho GTPase activating protein 28)
- CPS1-IT1 (CPS1 intronic transcript 1)
- ABL1 (ABL proto-oncogene 1, non-receptor tyrosine kinase)
- CLPX (caseinolytic mitochondrial matrix peptidase chaperone subunit X)
- NOTCH1 (notch receptor 1)
- CIB2 (calcium and integrin binding family member 2)
- ADH5 (alcohol dehydrogenase 5 (class III), chi polypeptide)
- HLA-DRA (major histocompatibility complex, class II, DR alpha)

Down-regulated or lower (4):
IDUA, IL16, NR0B1, NR0B2
